Organism: Homo sapiens
Source: BioGRID ORCS
Library: GECKO v2 (CRISPRn, knockout, Cas9)
Format: Pool, phenotype screen
Genes scored: 21663
Analysis: MaGeCK
Hit criterion: Score.2 (FDR) < 0.05 OR Score.4 (FDR) < 0.05
Study: Emmer BT (2021), PMID 33513160

Hits (47):
- HAVCR1 (hepatitis A virus cellular receptor 1): MAGeCK neg score 5.88e-11
- GAGE1 (G antigen 1): MAGeCK neg score 8.7e-11
- EXOC8 (exocyst complex component 8): MAGeCK neg score 9.63e-10
- SCAP (SREBF chaperone): MAGeCK neg score 1.01e-09
- ELOF1 (elongation factor 1): MAGeCK neg score 1.9e-09
- LDLR (low density lipoprotein receptor): MAGeCK neg score 2.31e-08
- TAF2 (TATA-box binding protein associated factor 2): MAGeCK neg score 2.91e-08
- GET4 (guided entry of tail-anchored proteins factor 4): MAGeCK neg score 4.48e-08
- CSNK1A1 (casein kinase 1 alpha 1): MAGeCK neg score 1.25e-07
- EXOC7 (exocyst complex component 7): MAGeCK neg score 1.84e-07
- CDIPT (CDP-diacylglycerol--inositol 3-phosphatidyltransferase): MAGeCK neg score 3.46e-07
- CHD7 (chromodomain helicase DNA binding protein 7): MAGeCK neg score 4.17e-07
- GTF3C4 (general transcription factor IIIC subunit 4): MAGeCK neg score 5.38e-07
- HNRNPU (heterogeneous nuclear ribonucleoprotein U): MAGeCK neg score 5.86e-07
- CPSF4 (cleavage and polyadenylation specific factor 4): MAGeCK neg score 6.82e-07
- DPAGT1 (dolichyl-phosphate N-acetylglucosaminephosphotransferase 1): MAGeCK neg score 7.41e-07
- ACTR3 (actin related protein 3): MAGeCK neg score 9.62e-07
- GMPPB (GDP-mannose pyrophosphorylase B): MAGeCK neg score 1.04e-06
- DCPS (decapping enzyme, scavenger): MAGeCK neg score 1.12e-06
- TMEM165 (transmembrane protein 165): MAGeCK neg score 1.81e-06
- NCBP1 (nuclear cap binding protein subunit 1): MAGeCK neg score 2.06e-06
- STX4 (syntaxin 4): MAGeCK neg score 2.15e-06
- NPIPB5 (nuclear pore complex interacting protein family member B5): MAGeCK neg score 2.28e-06
- USP22 (ubiquitin specific peptidase 22): MAGeCK neg score 2.68e-06
- RPP38 (ribonuclease P/MRP subunit p38): MAGeCK neg score 3.31e-06
- SKIC8 (SKI8 subunit of superkiller complex): MAGeCK neg score 3.52e-06
- FNTB (farnesyltransferase, CAAX box, subunit beta): MAGeCK neg score 4.78e-06
- MARS2 (methionyl-tRNA synthetase 2, mitochondrial): MAGeCK neg score 5.54e-06
- RABIF (RAB interacting factor): MAGeCK neg score 5.82e-06
- COMMD3 (COMM domain containing 3): MAGeCK neg score 5.95e-06
- SEC61B (SEC61 translocon subunit beta): MAGeCK neg score 6.14e-06
- CTCF (CCCTC-binding factor): MAGeCK neg score 7.15e-06
- SUMO2 (small ubiquitin like modifier 2): MAGeCK neg score 7.67e-06
- UXT (ubiquitously expressed prefoldin like chaperone): MAGeCK neg score 7.9e-06
- WDR82 (WD repeat domain 82): MAGeCK neg score 8.5e-06
- ATP11A (ATPase phospholipid transporting 11A): MAGeCK neg score 9.93e-06
- GAGE12B (G antigen 12B): MAGeCK neg score 1.27e-05
- C1GALT1 (core 1 synthase, glycoprotein-N-acetylgalactosamine 3-beta-galactosyltransferase 1): MAGeCK neg score 1.45e-05
- MBTPS1 (membrane bound transcription factor peptidase, site 1): MAGeCK neg score 1.47e-05
- EMC6 (ER membrane protein complex subunit 6): MAGeCK neg score 1.63e-05
- CTR9 (CTR9 component of Paf1/RNA polymerase II complex): MAGeCK neg score 1.68e-05
- INTS8 (integrator complex subunit 8): MAGeCK neg score 1.77e-05
- RAB10 (RAB10, member RAS oncogene family): MAGeCK neg score 1.78e-05
- SNAI1 (snail family transcriptional repressor 1): MAGeCK neg score 1.81e-05
- RIC1 (RIC1 partner of RAB6A GEF complex): MAGeCK neg score 1.89e-05
- NCBP2 (nuclear cap binding protein subunit 2): MAGeCK neg score 2.07e-05
- SQLE (squalene epoxidase): MAGeCK neg score 1

Screen: Regulation of LDL uptake in HuH-7, lipoprotein-depleted culture conditions
KO of the hit genes results in reduced LDL uptake in lipoprotein-depleted culture conditions, except for SQLE which was the sole gene in this screen whose KO resulted in increased LDL uptake
Cells: HuH-7 (Hepatoma Cell Line)
Setup: Timecourse, 14 Days, lipoprotein-depleted culture conditions
Phenotype: protein/peptide accumulation
